Organism: Mus musculus
Source: Enrichr library RNAseq Automatic GEO Signatures Mouse
Set type: genes differentially expressed between conditions of a GEO RNA-seq study

Up-regulated or higher (250):
Rnps1-ps, Wls, Capns1, Gm21092, Bnip2, Basp1, Rab31, Sh3kbp1, Atp8a1, Pgap1, Ralgps2, Rbm3, Rdh10, Usp9x, Gsr, Krt19, Sat1, Idh1, Itgav, Arl4c, Areg, Bace2, Nmt2, Hif1a, Ier5,
Acsl4, Trf, Cltc, Krt20, Ywhah, Lif, Slc12a2, Ywhaz, Abhd2, Actr2, S100a11, Leprot, Slc9a4, Nfe2l2, Plscr1, Angptl4, Nrip1, G3bp2, F5, Tcim, Galnt1, Dstn, Igfbp7, Tpm1, Ptma,
Samd5, Pmaip1, Tmx3, Wdr1, Mtap, Plk2, Esyt2, Tnc, Rock2, Macir, Rtn4, Tax1bp3, Twf1, Dusp6, Gm15459, Cd2ap, Sh3bgrl2, Gss, RP24-560O24.2, Pdlim5, Ptpn12, Rhoa, Dazap2, Epcam, Mob1a,
Hsd17b12, Dync1i2, Rab12, Vmp1, Calm2, Tagln2, Prom1, Fam177a, Ctse, Mboat1, Flnb, Gjb3, Ddit4, Slc26a2, Pls3, Atp2b1, Cep170, Psmd1, Ifngr1, Far1, Cfl1, Ctnna1, Anxa3, Lpgat1, Cldn2,
Sdc1, Plekhb2, Nptn, Ube2i, Alcam, Rbp2, Cdkn2b, Septin2, Bzw1, Lyz2, Ereg, Sdcbp2, Serinc2, Kctd11, Arpc2, Map3k2, Flna, Las1l, Ywhab, Tardbp, Cap1, Adam10, Tspan8, Cbfb, Arpc5,
Iqgap1, mt-Atp8, Gm5641, Itgb1, Ptbp3, Ddx6, Phldb2, Mtpn, Anxa4, Cyfip1, Msn, Tusc3, Tgif1, Pik3c2a, Fxyd5, Rps2-ps10, Odaph, Onecut2, Timp1, Eno1b, Srsf3, B230219D22Rik, Antxr2, Gprc5a, S100a10,
Tsc22d1, Ccn2, Dhx40, Golm1, Tff1, 6820431F20Rik, Lgals3, Krt7, Slk, Nras, Cdkn1a, Lamc2, Btg1, Sox4, Fn1, Anxa8, Msmo1, Epb41l2, Cpe, Qki, Tnfrsf10b, Ier3, Etv4, Ahnak, Cnot6,
Rab6a, Cd9, Ptgs2, Ezr, Csnk1g3, Bhlhe40, Prdx1, Fgd6, Cpne3, Kras, Acvr1, Cldn6, Clu, Rap1b, Myof, Onecut3, Enpp1, H3f3a, Chic2, Slc25a24, Mapre1, Btc, Zdhhc20, Anxa2, Chmp1b,
Tmsb10, Usp14, Tpm4, Eeig2, Vcl, Ikbkg, Mab21l4, Tmsb4x, Phlda1, Cxcl16, 9530068E07Rik, Fnbp1l, Mef2a, Chrnb1, Tmem43, Cast, St6gal1, Efnb2, Ywhag, Stx7, Rbms1, Sh3bgrl3, Npnt, Srsf11, Cttn,
Capza1, Cystm1, Trip12, Adam9, Calm1, Plekha2, Tmod3, Pmepa1, Uba3, Emp1, Actn1, Tia1, Phlda3, Gcnt2, Myl12b, Gm15280, Cd44, mt-Co3, Fkbp1a, Hbegf, Capg, Cxcl17, Slc4a7, S100a6, Cers2

Down-regulated or lower (250):
Ces1d, Slc1a3, Vtn, Cpa2, Fam149a, Pla2g1b, Ang, Ero1b, Dmbt1, Cckar, Bdh2, Bmp3, Prss53, Col6a6, Cel, Nat8, Aldh7a1, Abcb6, Reg1, Slc41a1, Ttc7b, Pnliprp1, Clmn, Rab3d, Sfxn2,
Tent5c, Lifr, Gstm7, Prss8, Mknk1, Elapor1, Prss2, Adhfe1, Cela2a, Gstm1, Macrod1, Brsk2, Atp13a2, Mt2, Aass, Nat8f1, Pdia2, Nomo1, Chchd10, Slc35h1, Slc7a5, Dtnb, Pde2a, P2ry14, Slc25a12,
Klk1b4, Zxda, Ahcy, Aqp8, Ptprn2, Il11ra1, St6galnac2, Lrrc75b, BC002163, Cabp2, Gm13456, Atp2c2, Rcan2, Hsbp1l1, Slc16a5, Itih2, Phgdh, Slc7a8, Cldn10, P2rx1, Nucb2, C1rl, Slc5a1, Trabd, Tcea3,
Nnt, Itih4, Prox1, Atf5, Fkbp11, Hamp2, Gp2, Lzts3, Jmjd8, Fgl2, Asap3, Adora1, Pnlip, P4hb, Rims4, Rgs11, Derl3, Asrgl1, Pik3ap1, Cth, Unc5a, Slc39a5, Dcdc2a, Coq8a, Smoc2,
Acacb, Tmed6, Mthfd2, Prom2, Cela3a, Cib2, Gucd1, Fetub, Erp27, Edem1, Slc26a6, Sel1l, Ins1, Dtx1, Slc38a3, C1qtnf12, Lcmt1, Entpd1, Clstn1, Cpb1, Copz2, Ctrc, Shisal1, Gpt, Aldh1l2,
Try5, Ttyh1, Aqp12, Slc7a3, Slc1a5, Mt1, Slc39a11, Msrb1, Asb16, Sardh, Myo15b, Egf, Gatm, Srm, Spmip11, Sostdc1, Syne4, Klk1b24, Hdac11, Ctrb1, Gabra4, Bcat2, Nudt22, Mapk8ip1, Slc38a5,
Slc30a2, Tmem221, Bckdk, Tmed3, Cyfip2, Cela1, Slc3a2, Pycr1, Ifi27, Cpa1, Fgfr2, Asns, Smoc1, Pah, Hapln4, Slc25a23, Gm10241, Selenbp1, Edem2, Nphs1, Spns2, Gstm2, Smim1, Ahcyl, Anpep,
Mat1a, Creld2, Vipr1, Ces1e, Arhgdig, Rab26, Ggt1, Retreg1, Zfp1009, Cryab, Sycn, Arhgap24, Aldh18a1, Fads1, Tmem97, Susd2, Pbld2, Fads6, Klb, Pccb, Amy1, Nup210, Plpp5, Mgll, Bhlha15,
Foxred2, Itpka, Tmem184a, Usp2, 1810018F18Rik, Dhx34, Adamts16, Bckdhb, Krtcap2, Fam174b, Tmed11, Pck2, Syt3, Gal, Gnmt, Tle6, Hid1, Rpl15-ps6, Clps, Gcat, Rps3a2, Gna14, Gls2, Fgfr3, Vipr2,
Gamt, Padi2, Cbs, Gm29013, Slc12a8, Dap, Metrn, Idh2, Rap1gap2, Rap1gap, Tead2, Amy2-ps1, Osgin1, Rps3a3, Dusp26, Psmb10, Pabpc4, Dpysl4, Gm5409, Klk1b5, Prdx4, Deptor, Gcdh, Ssr4, Try10

Gene set: Established Environment Carcinogenesis Set2 GSE132329 1
Study: GSE132329
